Organism: Homo sapiens
Source: Enrichr library L1000 Kinase and GPCR Perturbations
Set type: genes differentially expressed after knockdown, knockout, mutation or overexpression of the named gene
Resource: https://clue.io/

Up-regulated or higher (300):
ABI1, ACRV1, ADAM18, ADAMTS13, ADCY1, ADISSP, ADRA1B, AIP, ALG13, ALLC, ALOX12, ALPI, ANKMY1, ANKRD1, ANKRD34C, ANKS1A, AOC4P, ARB2A, ARHGAP29, ARHGEF17, ASCC1, ATP4A, ATP4B, B4GALT7, BCL2L13,
BFAR, BTG4, C1orf159, C6orf62, CAPN1, CASP8AP2, CCDC102B, CCDC134, CCDC87, CCHCR1, CCL20, CCR7, CCT8L2, CD83, CDC14A, CDC25C, CDC34, CDCA3, CENPO, CEP192, CHD8, CINP, CLCN4, CLDN17, CLN8,
CNOT9, COX6A2, COX7A2L, COX7C, CPQ, CRCP, CREM, CSH1, CSH2, CUZD1, CYBC1, CYLC1, CYP11B2, CYP26A1, CYRIB, DAP3, DAXX, DCAF10, DENND1B, DLEU2, DLG1, DNA2, DNAI2, DOP1A, EFCAB11,
EFL1, EGFL6, ELAC2, EPB41L4A, ERAL1, ERI2, ERV3-2, FAM163A, FAM182B, FARS2, FASN, FCF1, FER1L4, FKBPL, FLJ20712, FRS3, FTSJ1, FUT7, GALR2, GATAD2A, GCAT, GCDH, GCGR, GH1, GNB1L,
GNL3LP1, GOLGA2P5, GOLGA6A, GOT1, GPATCH2, GPATCH4, GPR45, GPRIN2, GRIP1, GRM1, GRM7, GSDMD, GUCY2D, H2BC3, H2BC6, H2BC7, H3-4, HLA-DQB2, HLA-DRB4, HMGCS1, HMGXB4, HSD17B2, HSD3B1, ICAM1, ICE2,
IDI2-AS1, IL17A, IL23A, INPP5J, IPO9, IRGC, IZUMO4, KCNMB3, KDM8, KIR3DL3, KLF17P1, KRI1, KRT33A, KRT34, KRT85, KSR1, L3MBTL1, LDLR, LINC02249, LIPF, LOC202181, LOXL2, LRCH3, LRP2BP, LRRC47,
LTA, LY6G5C, MAGEL2, MCF2, MCM3AP, MCUB, MED16, MED20, MEG3, MMP24, MMRN1, MNS1, MORC3, MRPL40, MRS2, MTMR14, MTRF1L, MUC6, MUS81, MXD3, MYH13, MYO19, MYO7A, MYOZ3, NAA40,
NAALAD2, NCR1, NDE1, NDST1, NDUFA5, NEK4, NFIC, NKRF, NKX2-5, NOC2L, NPHP4, NPTN, NUBP1, NUDT3, OGFOD3, OR7C1, ORAI2, PAM16, PANK4, PAOX, PARK7, PARVB, PBXIP1, PCDH17, PCDHA2,
PCMTD2, PCYT2, PDE10A, PEX6, PIGL, PIP, PKD2L2, PPEF1, PPM1F, PPP2R5D, PPP3CB, PRKACG, PRKD3, PRRG2, PSG11, PSG7, PTPRC, PVT1, RAB40C, RABGAP1L, RAD54L2, RANBP1, RBCK1, RGS6, RHOT2,
RNF122, RPA4, RPL5, RPS17, RPS6, RSPH14, RXRG, SAA3P, SAA4, SAFB2, SAYSD1, SCAPER, SCARB1, SEMA3D, SETMAR, SF3A2, SFI1, SGK2, SH3GL3, SHARPIN, SHCBP1L, SIRT5, SLC12A6, SLC18A3, SLC25A17,
SLC6A11, SLCO5A1, SMARCE1, SNCG, SNX2, SOX2, SP110, SPIDR, SSH3, ST8SIA5, STK38, STX2, SUPT20H, SUPT4H1, SYNPO2L, TAAR2, TBCA, TMEM39A, TMOD2, TNMD, TOB1, TOLLIP, TOMM22, TPM2, TPMT,
TRIM27, TRMT1L, TRPM3, TSHB, TSHZ2, TUBA3D, TXNL1, UNC93A, URB1, USE1, UTP6, VPS51, WDTC1, WNT3, ZBTB14, ZBTB7B, ZMAT5, ZNF165, ZNF280D, ZNF287, ZNF444, ZNF589, ZNF816, ZSCAN32, ZSWIM1

Down-regulated or lower (300):
ACADSB, ACBD3, ACTR1B, ADAMTSL4, ADCYAP1R1, ADGRF1, ADI1, AFF1, ALOX5AP, AMBN, AMELY, ANO1, ANTXR1, AOC1, AP2B1, APOL6, APOOL, ARL4C, ARL4D, ATG13, ATOSB, ATP6V0A2, AVEN, B4GALNT1, BAZ2A,
BCAS1, BCO1, BICRAL, BMP8B, BOLA1, BTN3A1, C14ORF56, C5orf22, CABP5, CDC42EP2, CDC42EP4, CDCP1, CDK13, CDK19, CDKN1B, CHMP3, CIAPIN1, CIZ1, CKAP4, CLBA1, CLDN16, CMTM6, CNBP, CPS1-IT1, CSN1S1,
CSN2, CSNK1G1, CTDNEP1, CTNNAL1, CTPS2, CYP39A1, CYP3A4, CYTH3, DDX18, DDX47, DGKE, DHX32, DLGAP1, DNAJB1, DNASE1L1, DNASE1L3, DOCK1, EEF1AKMT2, EFCAB6, EGR2, EGR3, ELAC1, ELK4, ERCC3, ETAA1,
EXTL3, EYA2, FAABTP, FAM120A, FAM124B, FAXDC2, FBXW7, FCGRT, FGF3, FKBP15, FN3K, FN3KRP, FOXA2, FRMD8, FSCN1, FUT5, FXR2, FZD8, FZR1, GABARAPL3, GAPDH, GJB1, GLP1R, GOLGA1, GPR50,
GSK3A, GSN-AS1, GSTT2, HAGH, HEXA, HGC6.3, HOXA11, HSF2BP, HTR1D, HUNK, HUS1, HYAL3, HYAL4, ICE1, IDS, IDUA, IKZF4, IL36A, IMPACT, INPP4B, INTS13, IQCB1, ITFG1, IVNS1ABP, KCNC3,
KCNJ13, KCNK10, KLF5, KRT3, KRT84, KRTAP5-8, LFNG, LIMK1, LOC440792, LOC441601, LPIN1, LPIN2, LRP10, MAFK, MAT2A, MAZ, MBL1P, MBOAT2, MCCC1, MCPH1, MEGF8, MELTF, MFHAS1, MOS, MOXD1,
MPV17, MTCH1, MTHFR, MYEF2, MYH15, NAGPA, NBR1, NDRG4, NEU2, NPHS1, NPPA, NPY2R, NRG2, NSUN3, NT5M, NUP153, NUP88, OPA3, OPRM1, OR1A1, OR1F2P, OR5I1, OSBPL7, OTUD4, OTUD7B,
OTULINL, OXSM, OXT, P2RX3, PABPC4, PAM, PCDHA10, PDCL, PDLIM4, PER2, PEX11B, PGRMC1, PHF2, PIKFYVE, PITPNB, PLAUR, POLH, PPARD, PPP2R5A, PRR5, PRRC2B, PSMC5, PTCD3, PTPN9, PYHIN1,
QRICH1, RAB27B, RABGGTB, RASSF8, RBBP9, RCOR3, RGR, RGS12, RGSL1, RLF, RNASE2, RNASET2, ROS1, RPL23A, RPL32, RPL34, RPL36A, RPN1, RPS10, RPS18, RPS3A, RSBN1, RTCA, RTF1, RXFP3,
SATB2, SCAMP1, SCARB2, SEMA4C, SEMA7A, SENP3, SF3B1, SFT2D2, SLC12A9, SLC16A8, SLC25A42, SLC26A1, SLC35E3, SLC35G2, SLC67A2, SLC7A4, SMAD9, SMIM7, SMO, SOS2, SP140, SPAG7, SPAST, SPATA31C2, SPIN1,
SQSTM1, SRSF9, SS18, SSNA1, SSTR1, ST3GAL4, STUB1, STX11, SUGCT, SYNJ2, TAAR3P, TACSTD2, TBX4, TBXAS1, TEX261, TGOLN2, THRAP3, TMEM242, TMPRSS5, TNK2, TOR1A, TP53AIP1, TRAF2, TRGV5, TRPV1,
TSC2, TSG101, TSPAN9, TSPY1, TTPA, TWF1, UBA7, UBC, UBE2C, UBE3C, UCN, ULBP2, VAMP3, VPS41, VPS53, VSX1, WASHC4, WASL, WIPI2, YBX2, ZBTB39, ZIC4, ZNF510, ZNF556, ZNHIT6

Set: GPR82 knockdown 96h HCC515
